Gene list: CRCGN015_MCF10A.WT.HP_24H:B06
Species: Homo sapiens
Database: Harmonizome dataset Carcinogenome Chemical Perturbation Carcinogenicity Signatures
Description: DMSO perturbation at 24 h in MCF10A.WT.HP (Carcinogenome)
Set type: small molecule perturbation
Association: gene-small molecule perturbation associations by differential expression of gene following small molecule perturbation
Measurement: gene expression by L1000 assay

Increased expression (6):
IDE SLC25A13 GATA2 FOXO3 CGRRF1 ITFG1

Decreased expression (10):
- HAT1 (histone acetyltransferase 1)
- DHRS7 (dehydrogenase/reductase 7)
- HMG20B (high mobility group 20B)
- CDKN1B (cyclin dependent kinase inhibitor 1B)
- SNCA (synuclein alpha)
- CCNB1 (cyclin B1)
- RAD51C (RAD51 paralog C)
- DYNC1I2 (dynein cytoplasmic 1 intermediate chain 2)
- VDAC1 (voltage dependent anion channel 1)
- CREG1 (cellular repressor of E1A stimulated genes 1)
